YARS2
Homo sapiens, CM4AI KOLF21J CRISPRi Gene Perturbation Atlas, Harmonizome

Up-regulated genes (282):
ZNF726, CCNB3, RTL6, FCGR3A, ZNF441, METTL21C, THAP3, TEKTL1, CRX, IQCN, NDRG1, HRG, KCNE4, TBL1X, IFT88, MPL, MSX1, UBE3C, GRAP2, WWOX, CSNK2A2IP, DES, FRMPD4, PCDHB10, MIA,
OIT3, C6orf58, USP1, CCDC154, MMP10, RPL37, NXPH3, ABCD2, NGFR, C16orf78, ENTREP2, BTBD19, SULT1A2, RASGRP3, ASB4, SAXO5, NMUR2, SLC46A2, RPS25, TEX29, MAGED1, ORM2, MB, NME8, ANKRD2,
H3-5, TMEM45B, RGS11, TMEM88, ELL3, EPPIN, RPL37A, VIT, NCF1, CFAP97D1, MIP, C7orf33, SMCO3, CLCF1, TSHZ3, GOPC, RBM24, F2, LOC107986837, APOA1, H2BK1, PRTN3, BOD1L2, DIO1, PPP2R2B,
AMN, ZCCHC9, ASB17, SLFN11, DMTN, MTOR, SLC15A3, CYP2C19, NKX6-1, BCO2, NXPH2, ATP6V0E1, NR5A1, SEPTIN12, HPCAL4, GOLGA8R, SLC46A3, PTPN21, TNFSF13, XPNPEP2, IGFL2, CXCR2, EXOC3L1, USP39, CXXC5,
C3orf22, AMPD1, PCBP2, SSTR1, PDCD6IP, SLC9C2, FCER2, SNORC, LAPTM5, ZBED11, OTOP1, ERAP2, PGA5, IL1B, ARGFX, DNAJC5G, TXNDC15, PDS5A, HBM, GLIPR1L1, GLRA3, PARP8, MOSPD2, SORBS2, GPAT2,
CD19, ANKRD17, HSD17B2, ZC3H4, NUDT3, FAM221B, ASB13, UBQLNL, ADIRF, TBC1D24, DUSP26, ASAH2, FAM43A, CHRM4, OPN1SW, SLCO1B1, NODAL, ZRANB3, S100A10, GJD3, PHIP, CDH2, C9orf50, TNFRSF1B, TTF2,
SLC35H1, IQGAP2, IGFN1, LRRD1, GALNT3, BSPH1, RPS6, PPFIA3, KATNAL1, RILP, IL10RB, MYMK, PDYN, HTR2B, HEY1, MBOAT4, POTEJ, FAM186A, CX3CR1, TCEAL3, SV2B, KIF4A, BLTP3B, SUN3, CLEC12A,
UTS2R, RPS24, GUCA1B, CLEC6A, KPNA1, GRIN1, CSHL1, CCL3L3, H2BC4, HPR, LTAP1, CPSF4L, SMYD3, BCAS1, CSF3R, HEATR5A, SLC30A4, GRAPL, GPR87, RPS17, BSX, ADAMTSL5, SYTL4, CHAF1A, GNAT1,
CDC16, CNTFR, MUC17, THSD1, GALNT15, TRADD, CDCP2, C10orf53, PKD2L1, STAT3, NLRP7, TMOD4, OVGP1, OMD, TENT5C, GP1BB, RPL32, PIAS2, SCARA5, SSTR3, GABRR1, TAMALIN, SLC37A2, HGFAC, CPLX1,
CALHM5, OR51A7, HEATR6, NOTCH2NLR, CEACAM21, KLF4, ARHGEF25, CFAP157, TMPRSS13, MRGPRX2, PCDHB13, OR9H1, CCL25, DCAF12L1, NMUR1, C9, NHERF4, KRTAP13-4, SLC28A2, TMEM179, KHDC1L, SLC25A34, GLT6D1, APOBEC3H, NOTO,
PARP15, POGZ, ACP4, TERB1, EDN1, CCR8, GFAP, REXO2, PLAC9, ETFDH, FAM9B, TCF21, CASQ1, ZNF446, SIDT1, CAVIN2, PLIN1, HGD, MEOX1, MAST4, PLA2G2A, TAS2R46, DDX4, GRM8, RNF149,
SLC35G5, PECAM1, OLFM2, CORIN, IL2RA, F5, ACKR2
